# STAT3 (DataSet_01_84)

Organism: Homo sapiens
Source: KnockTF
Method: differential expression after knockdown or knockout of a transcription factor or cofactor; direction is not given

Most changed genes, in the source's order (500):
NFATC2, SHISA2, A2M, MGP, IFIT1, ROPN1B, MMP1, KRT14, SYNM, HSPA2, CTSK, CPN1, FCRLA, S100B, ARNT2, SNAI2, EFEMP1, HMCN1, STAT3, RXRG, LOC728392, WNK4, COL6A3, LOXL4, SIPA1L2,
ROPN1, MMP10, CNTN4, TAC1, INAVA, GDF15, PDE3A, INHBE, FGFBP2, CSGALNACT1, SERPINE1, FAM20C, H2AC6, CNRIP1, TFAP2B, PCDH7, ITGA9, PCDH9, LYPD1, CHRNA9, ENPP2, BAMBI, AFAP1L2, PHLDB2, TSLP,
LRRK2, CRISPLD1, PGCKA1, ALDH1L2, GEM, CTH, HTRA1, RNF157, NDRG4, PDZD2, OLFML3, UTS2, REEP1, ASS1, IL20RB, HAPLN1, NUPR1, BIRC3, ABAT, NPTX2, TMEM98, HLA-DMA, PLEKHA4, PREX1, POLR2A,
HKDC1, LOC100190986, MARCKSL1, TNS3, DNM1, SCARA5, SYTL2, SLC7A11, TXK, PSPH, MOXD1, CLIP3, OBSL1, TSPAN11, MAP2K6, VWA5A, COL8A1, STON1, MAGED1, BFSP1, TRIB3, MAF, C19orf33, PLPP4, GBP2,
PAQR3, IL1A, LPCAT1, SLC1A1, TENT5A, EYA1, TJP2, PDZRN3, HLA-DMB, MXD1, CEBPG, CSRP2, CCPG1, PMAIP1, PFKFB3, CAMTA2, BMP2, MITF, GLDC, IFRD1, FAM78B, PLXNB3, CA11, HLA-DRA, TMCC3,
NIBAN1, TUBE1, ARID5B, PLAT, JAG1, HLA-DRB6, ANKRD34A, FHOD3, FABP7, GBA3, TLE4, SLITRK5, NANOS1, ZNF267, SLC22A15, SECTM1, NRN1, RBM34, DLX2, KLF4, MISO1, PTGR2, FAM241A, MEF2C, KRT81,
ABCB4, GPX3, TMEM267, C6orf141, HCP5, SCD5, GFPT1, SNTB2, SLC26A2, DENND2B, PTPRZ1, OLFML2A, TNS2, ECM2, CHAC1, VEGFA, ATP6V0A4, BCL6, HPDL, S100P, NR2F1, CXCL2, CHGB, MAP1B, ATG12,
CDCP1, SSBP3, PKNOX2, GJA5, HSPA13, ASAP3, C5orf58, SLC31A1, TRAF1, ANK3, NFIX, CCDC112, FHDC1, VAT1L, CHN1, TMEM47, PRKAR2B, GPR19, PHLPP1, FGFR3, CADM1, KLHL13, NRP1, RAVER1, COL15A1,
TPK1, NRGN, CD1D, SRGN, GLCE, TMEM268, PLP1, ASB9, GRAMD2B, SYT1, KAT2B, HLA-DPA1, RNF150, CNIH3, PCNA, GRB10, OPHN1, CACNB3, DDIT3, ZNF184, AKAP12, DNM3, GPR37, ANK2, ARG2,
ERN1, E2F7, CD200, SRSF6, PIP5K1C, CRYL1, C1GALT1, PTX3, PAG1, POLR2L, AIM2, SHISA4, ADAMTS1, RBM47, AREG, HRH1, ARHGEF26, ZNF618, ANKRD13B, IGFBP4, ECM1, TBX2, TYRO3, CARD6, ANKFN1,
TRIM62, TFF2, FASN, MEX3B, ANO4, MYO5C, ULK1, PTCH1, CPNE2, JAKMIP2, PPP1R15A, SRRT, TMEM154, FXYD6, PRSS23, CYB5R2, CNP, POC1B, DUSP5, ESM1, C17orf75, CCNA1, SFRP1, BEX2, NT5DC2,
BLTP3A, FEM1C, GRPEL2, GADD45A, SESN2, BNC2, PRKAB2, CEP70, TGFBR3, COL12A1, LIAS, KIAA0040, EVI2A, DAG1, PCDH18, ASF1B, SF1, FGF2, S100A1, DAAM2, SLC5A3, ENTREP1, CAMK2D, HECTD3, GNL3L,
TRIM28, SHISAL1, CD74, FCF1, RASL12, CALR, SOX11, PDE4D, TRIM16, TNFRSF21, STARD13, RTN2, ITIH5, TMEM17, NFIL3, SLC3A2, UBL7, MRPS10, LYZ, HINT3, SALL2, CHD2, EMILIN1, CEP120, SLC46A3,
LRRC17, TXNIP, NDRG2, SOX10, MAST3, TFPI2, UFM1, FBXO32, RAB26, STC2, DUS4L, GYS1, DSCC1, TMC7, SERPIND1, MMP8, SLFN5, CXCL3, SPATA13, SELENON, LARP6, EDIL3, P2RX4, KLF10, TES,
SNAPC1, ID3, LIF, FAM111A, BCAT1, SERPINA3, E2F8, ZNF571, CIC, FRMD6, PTOV1, FEZ1, STT3A, PYROXD2, ZNF569, KLF5, POM121C, UXS1, SLITRK6, GAS1, PRICKLE2, FZD7, U2AF1L4, DNAH14, CHST2,
PLEKHO1, CCNB1IP1, TIAM1, LOC100132891, GPATCH2, C1orf21, ARRDC3, TTC39B, PRR12, PAQR6, NEK3, UPP1, ACSF2, CLIP4, PRIMA1, ART3, NCALD, HSPA12A, SKA1, TCF7L1, HSPA9, RHPN2, APEX1, ABCA1, ERAP1,
PDGFRL, ALKBH8, SIPA1, SEMA3A, KCNJ2, HEG1, GDF11, IL12A, CPA4, NF1, SDC2, GPT2, SACK1D, ZFP42, MCTP1, ARC, SHROOM2, PARD6G, SEMA3C, NHSL3, EFNA4, NIPSNAP3B, LAT2, DNAJC17, DNAJA1,
ANKRD45, MIX23, PAK6, EPHA2, RBMS3, IFIT3, FAM89B, CHIC2, CPEB2, UGGT2, ATAD1, EFNB3, LOC400655, CCNE2, RNF182, RASA1, ATF2, IL24, HSD17B3, LUM, ADGRA3, SARS1, CHST12, LNX1, MICAL2,
FAM24B, TNFRSF10B, GRINA, PKD2, TANC2, KPNA4, ZNF41, ZNF140, COXFA4L3, PNPLA6, SNRNP25, CEMIP2, FN1, NRCAM, SNX16, CITED2, COQ8A, ENTREP3, GHR, KCNG1, EDNRB, DMRT2, ARPP21, MYH10, TSPAN12,
RABL3, MTHFD2, SLAIN1, TOM1L1, ENY2, FHOD1, COL27A1, BMS1P1, SGK1, CMPK2, ACSS3, CAV1, ZC3HAV1, GAS7, AHNAK2, DDN, MBOAT7, HERPUD1, IRX5, PRPF39, CSGALNACT2, MPPED2, TMEM14A, MIGA1, B3GNT5
